Gene set: CPC014 SKB 24H-k784-3188-10.0
Species: Homo sapiens
Database: Enrichr library LINCS L1000 Chem Pert
Set type: genes differentially expressed after treatment with a drug or compound
Resource: https://clue.io/

Up-regulated or higher (44):
- A2M (alpha-2-macroglobulin)
- A4GALT (alpha 1,4-galactosyltransferase (P1PK blood group))
- AAGAB (alpha and gamma adaptin binding protein)
- ADD3 (adducin 3)
- ALDH1B1 (aldehyde dehydrogenase 1 family member B1)
- ALDH3A2 (aldehyde dehydrogenase 3 family member A2)
- ALDOB (aldolase, fructose-bisphosphate B)
- APAF1 (apoptotic peptidase activating factor 1)
- ARAP2 (ArfGAP with RhoGAP domain, ankyrin repeat and PH domain 2)
- ARHGAP19 (Rho GTPase activating protein 19)
- ARID1A (AT-rich interaction domain 1A)
- ATP6V1E1 (ATPase H+ transporting V1 subunit E1)
- BCL2L10 (BCL2 like 10)
- BMP7 (bone morphogenetic protein 7)
- BZW1 (basic leucine zipper and W2 domains 1)
- CALY (calcyon neuron specific vesicular protein)
- CASQ1 (calsequestrin 1)
- CCND1 (cyclin D1)
- CD93 (CD93 molecule)
- CHMP6 (charged multivesicular body protein 6)
- DDX4 (DEAD-box helicase 4)
- DEXI (Dexi homolog)
- DICER1 (dicer 1, ribonuclease III)
- DSP (desmoplakin)
- ELK4 (ETS transcription factor ELK4)
- ERBB3 (erb-b2 receptor tyrosine kinase 3)
- FOXN3 (forkhead box N3)
- FSHB (follicle stimulating hormone subunit beta)
- GINS4 (GINS complex subunit 4)
- GPR137 (G protein-coupled receptor 137)
- HSPH1 (heat shock protein family H (Hsp110) member 1)
- IGHM (immunoglobulin heavy constant mu)
- IGLL1 (immunoglobulin lambda like polypeptide 1)
- ITFG2 (integrin alpha FG-GAP repeat containing 2)
- ITGA2B (integrin subunit alpha 2b)
- KIAA0753 (KIAA0753)
- KLHL26 (kelch like family member 26)
- LMX1B (LIM homeobox transcription factor 1 beta)
- MELK (maternal embryonic leucine zipper kinase)
- PTK2B (protein tyrosine kinase 2 beta)
- PTMA (prothymosin alpha)
- RUVBL1 (RuvB like AAA ATPase 1)
- SH3BP5 (SH3 domain binding protein 5)
- VAMP2 (vesicle associated membrane protein 2)

Down-regulated or lower (119):
- P2RY14 (purinergic receptor P2Y14)
- BCLAF1 (BCL2 associated transcription factor 1)
- NUP98 (nucleoporin 98 and 96 precursor)
- ISG20 (interferon stimulated exonuclease gene 20)
- ENPP1 (ectonucleotide pyrophosphatase/phosphodiesterase 1)
- MEAK7 (MTOR associated protein MEAK7)
- CACNB1 (calcium voltage-gated channel auxiliary subunit beta 1)
- CD55 (CD55 molecule (Cromer blood group))
- NOAZFP (nucleolar atypical zinc finger)
- CLN3 (CLN3 lysosomal/endosomal transmembrane protein, battenin)
- IRX5 (iroquois homeobox 5)
- IPO7 (importin 7)
- NPHS2 (NPHS2 stomatin family member, podocin)
- SKP1 (S-phase kinase associated protein 1)
- IFT122 (intraflagellar transport 122)
- FBXL18 (F-box and leucine rich repeat protein 18)
- NCKAP1 (NCK associated protein 1)
- CEACAM5 (CEA cell adhesion molecule 5)
- CR2 (complement C3d receptor 2)
- DSG2 (desmoglein 2)
- KRT33A (keratin 33A)
- ANKRD49 (ankyrin repeat domain 49)
- TRIM13 (tripartite motif containing 13)
- MLL4
- KIR3DL1 (killer cell immunoglobulin like receptor, three Ig domains and long cytoplasmic tail 1)
- OR10J1 (olfactory receptor family 10 subfamily J member 1)
- CCDC91 (coiled-coil domain containing 91)
- TBC1D9 (TBC1 domain family member 9)
- OR10C1 (olfactory receptor family 10 subfamily C member 1)
- CDH6 (cadherin 6)
- INHBE (inhibin subunit beta E)
- AK2 (adenylate kinase 2)
- KDSR (3-ketodihydrosphingosine reductase)
- PYY (peptide YY)
- C6orf47 (chromosome 6 open reading frame 47)
- PPP4C (protein phosphatase 4 catalytic subunit)
- CDC45 (cell division cycle 45)
- NPHS1 (NPHS1 adhesion molecule, nephrin)
- ATG4A (autophagy related 4A cysteine peptidase)
- SHC1 (SHC adaptor protein 1)
- PIGB (phosphatidylinositol glycan anchor biosynthesis class B)
- PEX5 (peroxisomal biogenesis factor 5)
- KLK2 (kallikrein related peptidase 2)
- ADAM17 (ADAM metallopeptidase domain 17)
- CCDC25 (coiled-coil domain containing 25)
- CASP1 (caspase 1)
- TEAD3 (TEA domain transcription factor 3)
- HLA-DRA (major histocompatibility complex, class II, DR alpha)
- KDM6A (lysine demethylase 6A)
- PLK1 (polo like kinase 1)
- KDELR3 (KDEL endoplasmic reticulum protein retention receptor 3)
- CD24 (CD24 molecule)
- EIF3I (eukaryotic translation initiation factor 3 subunit I)
- HOXB8 (homeobox B8)
- CALR (calreticulin)
- PTGER3 (prostaglandin E receptor 3)
- CTSS (cathepsin S)
- IDH3A (isocitrate dehydrogenase (NAD(+)) 3 catalytic subunit alpha)
- MFAP3L (microfibril associated protein 3 like)
- KIR2DL2 (killer cell immunoglobulin like receptor, two Ig domains and long cytoplasmic tail 2)
- ALDOA (aldolase, fructose-bisphosphate A)
- CD53 (CD53 molecule)
- CDC27 (cell division cycle 27)
- DNM1L (dynamin 1L)
- NUP93 (nucleoporin 93)
- IDH2 (isocitrate dehydrogenase (NADP(+)) 2)
- IFT81 (intraflagellar transport 81)
- CALM1 (calmodulin 1)
- APMAP (adipocyte plasma membrane associated protein)
- NAV2 (neuron navigator 2)
- NAP1L1 (nucleosome assembly protein 1 like 1)
- COIL (coilin)
- CD81 (CD81 molecule)
- LINC00574 (long independently transcribed non-coding RNA 574)
- CASKIN2 (CASK interacting protein 2)
- TLK1 (tousled like kinase 1)
- CLN5 (CLN5 lysosomal BMP synthase)
- EP300 (EP300 lysine acetyltransferase)
- CSNK2A1 (casein kinase 2 alpha 1)
- PTPN13 (protein tyrosine phosphatase non-receptor type 13)
- BEX4 (brain expressed X-linked 4)
- CHRNA4 (cholinergic receptor nicotinic alpha 4 subunit)
- GRM1 (glutamate metabotropic receptor 1)
- F11R (F11 receptor)
- CA12 (carbonic anhydrase 12)
- TBC1D1 (TBC1 domain family member 1)
- CSPG4 (chondroitin sulfate proteoglycan 4)
- RBCK1 (RANBP2-type and C3HC4-type zinc finger containing 1)
- LILRB2 (leukocyte immunoglobulin like receptor B2)
- LARP1 (La ribonucleoprotein 1, translational regulator)
- COCH (cochlin)
- COPZ2 (coat protein complex I subunit zeta 2)
- TESK1 (testis associated actin remodelling kinase 1)
- KIF5C (kinesin family member 5C)
- COPE (coat protein complex I subunit epsilon)
- CDC14B (cell division cycle 14B)
- CHL1 (cell adhesion molecule L1 like)
- COX7A2 (cytochrome c oxidase subunit 7A2)
- TM4SF5 (transmembrane 4 L six family member 5)
- CHIC2 (cysteine rich hydrophobic domain 2)
- HOOK1 (hook microtubule tethering protein 1)
- RAB11B (RAB11B, member RAS oncogene family)
- TCF3 (transcription factor 3)
- GDPD5 (glycerophosphodiester phosphodiesterase domain containing 5)
- ETF1 (eukaryotic translation termination factor 1)
- CD27 (CD27 molecule)
- PANK4 (pantothenate kinase 4 (inactive))
- RADX (RPA1 related single stranded DNA binding protein, X-linked)
- ODAD2 (outer dynein arm docking complex subunit 2)
- AP1M2 (adaptor related protein complex 1 subunit mu 2)
- KIFBP (kinesin family binding protein)
- ARHGAP33 (Rho GTPase activating protein 33)
- NPFFR1 (neuropeptide FF receptor 1)
- ABCF3 (ATP binding cassette subfamily F member 3)
- CSF2RA (colony stimulating factor 2 receptor subunit alpha)
- ANKRD12 (ankyrin repeat domain 12)
- ATP8B2 (ATPase phospholipid transporting 8B2)
- AOX1 (aldehyde oxidase 1)
- POP4 (POP4 ribonuclease P/MRP subunit)
